# LJP005 HA1E 24H-XMD16-144-3.33

Organism: Homo sapiens
Source: Enrichr library LINCS L1000 Chem Pert
Set type: genes differentially expressed after treatment with a drug or compound
Resource: https://clue.io/

Up-regulated or higher (103):
H1-2, ST6GALNAC2, ABCA5, BEX3, CIRBP, NFATC3, ABCG1, THEMIS2, H2BC4, TOB1, KIF2C, H3C10, CD36, H2BC21, H2BC6, AKR1C2, CCNG2, CDO1, ABCA1, PPP1R3C, CCDC85B, FRAT1, PSAP, HOXA5, VNN1,
SKAP2, ID1, F8, NMU, KIZ, LGMN, TIAM1, KYNU, ISG15, PAPSS2, COL2A1, A2M, SCGB2A1, ITM2B, GDF15, H2BC5, H2BC10, S100A9, PPL, MAN1C1, CD55, H2BC12L, NUP210, S100A7, H2AC6,
S100A8, SOBP, CDKN1A, PRKAR2B, PIK3R3, GOLGA8H, SERPINB5, RGS2, SCPEP1, H2BC9, TMT1A, STXBP1, TBC1D8, TMX4, HSD17B2, DAG1, RSRP1, H2AC25, CTSK, SQSTM1, AKR1C1, TIMP2, H2BC12, TFAP2A, BTG1,
ADGRG2, BBLN, CREG1, ANK3, IFI6, BST2, CLU, HEXIM1, H2BC7, CHI3L1, ETV1, RBP4, SAT1, PEG10, NARF, SLPI, PSIP1, GNB5, CAMK2N1, AKR1C3, NQO1, ALDH3A2, GSTM3, CGA, TXNIP,
NBR1, G6PD, PRKAR1A

Down-regulated or lower (97):
MICAL2 CD74 QPRT TPM4 TARP PYCR1 SAMD4A CYP51A1 UAP1 EGF IL32 DLK1 INHBA THBS1 IGHM DBI SERPINE1 VCAN DPYSL3 DHCR7 LRIG1 SCD CKB INSIG1 IGFBP3
ISL1 TFPI2 NR3C1 PRSS23 TGFB1I1 SLC39A14 MFAP5 MSMO1 FOSL1 EDN1 HMGCS1 PLOD2 FERMT2 KDELR3 CDH2 KLF7 DHCR24 SQLE CCDC86 RRS1 LMCD1 CLDN8 COL5A1 PLP2 MSMB
IFRD2 GUCY1A1 MOK XBP1 GLIPR1 CCND2 CALD1 TNS1 NFKBIA KLF6 GBP1 DPT SLC35F2 ICAM1 TPM1 STK10 CCL2 COL6A2 HOMER2 F3 EMP3 NME4 TNFAIP3 MAPK13 CA12
NRAS SORBS3 WT1 EPHB2 GUCY1B1 LDLR MYC BHLHE40 SLC44A4 COL1A1 NAV3 LOX ALCAM SNRPE CFLAR AZGP1 AXL CREB3L1 MICALL1 ADGRG1 KHDRBS3 RCN1
